# deferasirox DB01609 human GSE11670 sample 2572

Organism: Homo sapiens
Source: Enrichr library Drug Perturbations from GEO
Set type: genes differentially expressed after treatment with a drug or compound
Resource: http://www.ncbi.nlm.nih.gov/geo/

Up-regulated or higher (226):
HPCAL1, MAP1LC3B, BHLHE40, FTH1, SLC1A5, TMBIM6, SLC7A5, LAPTM5, RPL13AP6, PMAIP1, PPP1R15A, SLC20A1, KRT18, ACAT2, TMEM158, RPL12, SEC31A, DNAJB9, VIM, SLC25A6, FDPS, RPL13A, TOMM20, GYPB, SLC2A3,
SSR2, CLEC2B, MANF, EEF2, ALDOC, RPS2, CD69, ITGAV, VEGFA, KLF10, ACSS2, RPLP0P6, TIMP1, CXCL8, SH3GLB1, RPS14P3, RPL32, TBPL1, HMGCR, NEK7, TPT1, CALU, ATF4, RPS6, AARS1,
ARG2, TRIB3, UBC, RPLP0, HSP90B1, EIF1B, WARS1, PSAT1, RPL30, TSPAN13, HBG2, CD55, RAB27A, EEF1A1, COX7A2L, GTPBP2, CCNG1, TRAM1, COPB1, HBZ, EIF2S2, HNRNPA1, ANXA1, RPL28, EEF1A1P9,
CARS1, ZFAS1, ITGA5, CEP57, EEF1G, KLF6, PHGDH, MT-ATP6, SNHG6, ACTG1, LGALS1, MAPK6, HBE1, HERPUD1, BIRC2, RPS23, FDFT1, RPS12, EIF1, CLIC1, MYL12B, RPL36A, DCAF6, SAT1, RSL24D1,
SMYD3, GYPA, STAG2, PTTG1IP, ATP6V1E1, LIMS1, CCNB1IP1, TMSB10, PABPC1, MT-CO1, LOC100510649, HSPA5, RPS9, DSCR8, SLC38A2, CYTOR, KLHDC8B, RPS4X, MSMO1, LDHA, HMGCS1, RAB13, XPOT, INSIG1, FTH1P5,
GADD45A, NCOA4, PI4KAP2, TARS1, RPSA, CTSH, TMEM97, RPS5, ARCN1, STARD4, TRBV27, AIDA, CCNI, TFRC, TRBC2, TXNIP, EGR1, DHCR7, SERINC1, LASP1, RPS3, BNIP3L, RPS3A, MT-ND2, RPL39,
SH3BGRL3, TMEM263, MAFF, RPS27, MED15, OSTC, DNAJC1, EPRS1, RPL34, PLIN2, PIM1, MTHFD2, LETMD1, P4HB, NEU1, IDI1, ASNS, CAP1, EIF3H, LTAP1, CYP51A1, MT-ND4, ERP29, MT-CO2, RTN4,
NEAT1, CPED1, PSAP, TUBA1A, EPHB6, SLC5A3, RPL21, CPOX, RPS19, GDF15, HNRNPA1P10, RPS18, ALDOA, EIF3E, TMEM116, RPL9, RPS20, RACK1, AREG, CTH, SDCBP, CDKN1A, RPL3, CAPN2, RPL23A,
RPS11, DDIT4, DDIT3, TES, BTG1, RPS29, YARS1, AKAP11, MRPS6, NNMT, IER3, RPL22, C11orf96, ANP32B, GAPDH, TRBC1, CEBPB, ACSM3, GARS1, RAC2, PNPLA8, RPLP1, DLK1, IER5, BCAT1,
HSD17B11

Down-regulated or lower (374):
EIF4G2, HIGD1A, TOMM5, CUTA, SMIM15, PSMC6, LOC100287628, NDUFA5, MRPS24, MIF, PCNA, TMEM14C, MRPL16, SNRPB, CEBPZ, TUBB, SLIRP, SEH1L, ATP5F1B, MRPS7, SLBP, PFN1, AK2, RNPS1, DKC1,
MTHFD1, POLR2E, BCCIP, GTF3C6, HSPE1, HK1, NHP2, ECHS1, UQCR10, NFE2, NDUFA12, SUMO3, CYCS, TRMT112, GSTP1, NOP56, MRPL40, PTTG1, CS, RRP1B, DDX39A, PA2G4, EIF1AX, MIR1244-3, LSM7,
TUBB4B, SSB, ETF1, HIRA, H1-2, KCNH2, ABCE1, SF3B5, NDUFB9, TOMM40, RPS25, NDUFA8, KARS1, MAGOH, CHCHD10, MRPL14, POP7, PSMB5, ZMPSTE24, MAT2A, PHB2, GLUL, H2BC12, NME1-NME2, CD81,
ATP5MG, PSMD8, KLF1, COXFA4, RARS1, NDUFC2, STIP1, SNRPD3, SS18L2, PSMA1, PPIF, PDCD10, H2BC6, FUCA2, CNBP, HSPA8, PPT1, POLR2L, TMEM147, ATP5PF, SUB1, ATP5MC3, CCT2, CDK2AP1, MAGEA3,
C1QBP, SNRPC, TIMCC, TMEM138, H3-3B, PARK7, RAN, SRSF7, DCTPP1, VDAC3, EMC4, DDX21, ODC1, NMU, PPA1, C11ORF48, ATP5IF1, HSP90AB1, PRG2, MICOS10, H2AC19, RAP1B, NUDC, CCT3, SNRPG,
DNAJA1, PRDX1, MRPL36, NOC3L, JTB, UFD1, SHLD2, NOP10, PTDSS1, RUVBL2, SEC31B, SPCS1, GNL3, COX6B1, MRPL18, CCT6A, TRMT10C, YBX1, RPL26L1, SNRNP25, CISD1, STARD7, FABP5, ATP5MJ, MRPL20,
LDHB, UQCRFS1, PRMT1, DHX15, PRDX4, RPL7L1, AMD1, TOMM6, TMA7, GRPEL1, NPM1, TPI1, TCP1, HNRNPAB, CSE1L, CCDC86, ERH, NDUFS6, POLE3, ENO1, SERBP1, MCM2, TBCA, NME1, SRM,
PNPT1, MRPS23, PRMT5, COX5A, MRPS21, NDUFAB1, CIAO2A, MRFAP1, RHOXF2B, PHB1, MARCKSL1, BANF1, GLO1, PRELID1, NDUFAF2, MAGEA12, EIF2B3, EIF5A, NOL11, PSMD1, H2BC12L, ATP5MK, SF3B6, EIF2B1, NSUN2,
YWHAG, DYNLL1, ANP32E, CCT5, SRP14, HNRNPA3, VBP1, PABPC4, SEPHS2, ECI2, BZW2, PPIL1, PSMG1, MAD2L1, HSD17B10, EIF4A3, CCNB1, ADSL, YDJC, NDUFB10, UAP1, TMEM14B, CDC123, CACYBP, PTGES3,
CCT7, LINC00520, CBX3, DNTTIP2, STUB1, GCSHP5, DDX1, BOLA2, MRPL3, TRIAP1, POM121C, PSMA7, ATP1B3, HBA1, PSMB3, HSPB1, PUS7, NDUFS3, IMP3, CKB, AQP3, OAT, H2AZ1, ATP6V1F, FAU,
IFITM1, SLC5A6, WDR3, BLVRB, COX6C, HSPA1A, PRKAR2B, UQCRQ, TIMM8B, MRTO4, CRYZ, STOML2, DROSHA, GTF3A, IARS2, MCM3, SRSF1, MRPS17, HACD3, GOT2, SOD1, DUT, BOLA3, ISOC1, CYC1,
FBL, ATP5MF, CHST2, UBL5, PARP1, TRIP13, PFAS, GAR1, POLR2H, PEBP1, LAP3, ZNG1A, PSMC3, MRPL34, FEN1, EIF3G, SRSF2, UTP4, GEMIN5, NUCLEOLIN, NDUFA1, SSBP1, SACK1D, ATIC, YWHAB,
HNRNPR, PSMB6, NDUFA11, RANBP1, FASTKD1, EBNA1BP2, NAE1, CKS2, BOLA2B, LMO2, YWHAQ, NDUFS5, TRA2B, PTMA, PSMA4, TIMM17A, NDUFA13, AHSA1, FAM162A, RPS26, MTCH2, GMNN, EIF3CL, HSP90AA1, WDR12,
RPL36, INTS13, UQCR11, POLR1C, SNRPD2, HSPD1, LAMTOR5, EIF3I, LYAR, LRRC47, HSPH1, CFL1, PAICS, PGAM1, RPF2, CTR9, EMG1, ATP5ME, STRA13, RPL22L1, GAL, RPP40, MAGEA6, DANCR, LIN28B,
NOP58, TUFM, RAB5IF, TXN, EXOSC7, RPIA, ATP5MC1, ENOPH1, UHRF1, UBE2N, FASTKD3, NOLC1, EPCAM, SNRPF, PSMB2, NDUFB2, NUDT5, CMSS1, NSA2, SRP9, PSMC5, CHCHD1, SNRPD1, HMGN3

Study: GSE11670
